Gene list: CPC007 MCF7 6H-BRD-K84203638-10.0
Species: Homo sapiens
Database: Enrichr library LINCS L1000 Chem Pert
Set type: genes differentially expressed after treatment with a drug or compound
Resource: https://clue.io/

Up-regulated or higher (24):
- ATN1 (atrophin 1)
- BAZ2A (bromodomain adjacent to zinc finger domain 2A)
- CCDC7 (coiled-coil domain containing 7)
- CCND2 (cyclin D2)
- DDX28 (DEAD-box helicase 28)
- EIF1AX (eukaryotic translation initiation factor 1A X-linked)
- ELAC2 (elaC ribonuclease Z 2)
- ENDOU (endonuclease, poly(U) specific)
- IPO7 (importin 7)
- ITGA2B (integrin subunit alpha 2b)
- KRT5 (keratin 5)
- MIIP (migration and invasion inhibitory protein)
- NPR2 (natriuretic peptide receptor 2)
- NR0B1 (nuclear receptor subfamily 0 group B member 1)
- NR0B2 (nuclear receptor subfamily 0 group B member 2)
- NR2E3 (nuclear receptor subfamily 2 group E member 3)
- ODR4 (odr-4 GPCR localization factor homolog)
- OGT (O-linked N-acetylglucosamine (GlcNAc) transferase)
- P4HA2 (prolyl 4-hydroxylase subunit alpha 2)
- PNP (purine nucleoside phosphorylase)
- RAD50 (RAD50 double strand break repair protein)
- TAF1A (TATA-box binding protein associated factor, RNA polymerase I subunit A)
- THAP1 (THAP domain containing 1)
- ZNF821 (zinc finger protein 821)

Down-regulated or lower (56):
NUP93 CAB39 ST7 NRAS HEMK1 IL1B TCERG1 NR1I2 PLK1 KRT8P12 FZD1 TSPAN3 COG7 DDR1 COG4 CMKLR1 BMP4 GRM4 TFDP1 PPM1H IPO13 PPP1R17 CASP3 GPATCH3 ERAP1
ATP6V1D CCNH PRR15L FAM13A NVL HFE CAPZB OSGIN1 CHRNG TRAPPC6A PCM1 UBR5 COPS8 CREM SPATA6L GPR161 FGFR2 TIAM1 ECEL1 DNAJC8 EGR4 EHD3 GRIK5 JADE2 TIMM9
WASHC4 VPS28 CDK10 EDNRB CCNB2 DDX41
